Organism: Homo sapiens
Source: Harmonizome dataset LINCS L1000 CMAP Chemical Perturbation Consensus Signatures
Set type: small molecule perturbation
Association: gene-small molecule associations by differential expression of gene following small molecule perturbation
Measurement: gene expression by L1000 assay

Increased expression (214):
RPAP3, LIMA1, ITPR1, TYMS, GLRB, PEF1, ARL6IP5, TTC33, LUM, PLCB4, PEX12, C1RL, PRPSAP2, KRIT1, GABRA6, ADAM12, CCR2, ITGBL1, MRE11, SSX1, SEM1, MXRA5, HMMR, BET1, BICC1,
EYA1, RAB28, ZMYND11, ZFP30, STAM2, ECM2, PSD3, PTGIS, ZWINT, THUMPD1, IFT22, TCEAL9, ZNF292, EXTL2, MED21, SETBP1, ANXA7, ANKRD17, TMEM231, TAS2R14, MSH3, KIAA0586, TCIM, RELN, KLHL3,
SULF1, DNAJC12, IKZF2, H2AZ1, CACNB4, PDE10A, CTSK, SAP30, ARL3, ZBTB1, CCR5, NTRK2, PCF11, TRAPPC11, ZNF43, TMEM135, DICER1, GHR, GPR6, RBM7, CSN2, BMPR1A, STRN3, COL1A1, ECT2,
NEK1, PKD1, SYCP1, ZNF334, RARS1, NXT2, CTSC, ZNF226, BCL9, GAS1, MAGEA3, CCDC90B, SOS1, MAGEA12, DCTN6, FNTA, PSG7, METTL18, PCMT1, RPGRIP1L, TOP2A, PFN2, BCKDHB, COL15A1, TMEM248,
RECQL, HERC3, GALNT7, DNAJC16, PTPN13, SCARA3, MR1, CYP1B1, GATAD1, COPZ2, CFAP69, NUMB, PDE1A, IFT70A, SDHAF3, KDM8, CSNK1G3, NUDT13, CDKN1B, DCPH1, ENTPD1, TDRD12, LOX, TCEAL1, ZCCHC10,
TRDMT1, NEK9, GORASP1, ALG13, UPF3A, LAMTOR3, NR1H3, ZNHIT3, NEMF, CSAD, ZNF302, NRN1, ABCA11P, DLGAP1, NF1, OLAH, SRPK2, SEC23IP, PRR16, GLMN, ZNF273, DGLUCY, DRD1, CLIC2, G3BP2,
ZFYVE26, ATF1, CDR1, WDFY3, ZNF195, PCID2, ERO1A, NME7, DUSP10, GRM6, PIK3R3, RAN, CFAP74, TRIP11, CRB1, SHANK2, GRIA2, PCDH17, ARMCX2, BRD8, ARFIP1, PHF21A, GSE1, THAP1, SYT11,
RAB9A, TMEM43, MED17, TSEN2, SEMG2, CDKL3, ACOT13, PPP1R8, ZFP37, CCDC30, CDKN2AIP, CUL5, PKN2, ORAI3, TBX3, WDR19, ITGB3BP, MSRB1, TPBG, HADHB, NIT1, VBP1, LRCH3, PMPCB, ASF1A,
NUP205, PEX1, IKBKB, TNC, IFI16, CCNT2, STAT5A, WIPF1, TTC28, DPY19L2P2, HPF1, NDUFA5, CCNB1, SAMSN1

Decreased expression (336):
RPIA, AVP, RNASET2, EPN1, DOK3, PCYT2, CLN6, PRKACA, SLC47A1, TMSB10, MAST1, ZNF787, LTK, SLC38A12, DHX34, SCARB1, RNF126, GRK1, TBC1D17, RBM38, ATAD3A, TPSD1, TOP6BL, ECHDC2, SNAPC2,
TCF15, PTCRA, TMEM59L, TMEM160, NDUFA3, NMRK2, TRIM46, USP4, FKBP8, TOLLIP, TACO1, RNF123, NR1H2, OPLAH, CPTP, NAPA, TIMM44, BOK, IDUA, MMP17, CLTB, PRDM8, DUS1L, SH3GLB2, MICA,
DPM2, SLC1A5, ASB6, OXCT2, EHD4, ARFRP1, SOX21, CCDC9, NCAPH2, HAND2, BSG, PPDPF, FZD9, KLK10, SH3BP1, RPS9, GFRA3, GNAI2, ADIPOR1, DNASE1L2, ST6GALNAC4, BOP1, FCGRT, SLC4A3, MYH7B,
COX5A, SLC9A3, CCDC70, TRAF2, SNN, ADPGK, CRYBA4, HEYL, RNF208, MBD3, CALY, PLD3, SLC25A10, MED9, MVD, FAM110D, GRID2, RPL28, AP2S1, EPB42, TSPO2, TRAPPC9, RRP9, SLC6A3, SYT5,
PRRG2, CCL23, BBC3, MBOAT7, HRAS, KLK14, SLC12A9, DNM2, ZBTB7B, LSR, SDF4, ATOH1, ROBO4, E2F1, DOC2A, FOXN1, POLD1, MAP3K10, COL4A2, CARM1, CHAF1A, EDN1, BIK, SLC52A2, SLC7A1,
CD79A, UBE2M, FGF21, ALLC, SYNGR4, MAPK11, KLK11, RPS6KB2, NPBWR2, UBE2S, ESM1, ST3GAL4, SMPD2, TIMM22, IGFALS, TH, MTERF3, NTN1, MAPK3, C1orf35, DISC1, KLK12, ENDOG, OR1A2, CDHR2,
ATP8A2, P2RY2, PRKCG, TEX261, HROB, GSC2, AHSP, USP19, PGAP2, PSMF1, LINC03124, CHRNE, NYX, DENND1C, SH3BP2, ZMIZ2, LHCGR, CDC37, RANGAP1, ADISSP, DGKQ, FOXD3, ABHD8, OR1F2P, CRYBB1,
PRSS50, KCNK7, MAN1B1, MLN, GUK1, ARF1, TGFA, RAB35, CLDN6, OPRD1, DNAAF8, LCN1, LIM2, EML3, HPCAL1, KCNS1, DPF1, ITPRID2, MYL11, PPP6R1, EFNA2, PTDSS2, ARIH1, CDT1, CLPTM1,
EDC3, FAM53B, ATP1A3, DMTN, MARK2, PTPRS, RHOD, WDR62, CALB2, SHH, TACR3, MAPK8IP2, OAZ2, RXFP3, LHX5, SCTR, SBF1, AEN, KCNQ4, ALOX12B, TECR, IFNW1, BBLN, S100G, FZR1,
CLIC3, NDRG4, ABCD1, SERF2, GCDH, ITPKA, ASCC2, SPOUT1, SYN1, SCAMP2, ATP5F1D, COLGALT1, NUCB1, ZFP36L1, NELL2, PYY, CNOT3, RNPEPL1, CACNA1E, ARSA, MUC6, TP73, NPAS1, CSF3, BAK1,
NAA16, NKX2-5, BMP8B, PRPF31, MOS, JPH2, XRCC6, EEF1A1, MAP2K2, KCNJ4, EMX1, BMP15, GIPC1, CBX2, SLC25A23, SEC14L4, GSDMD, SLC16A3, STX11, ZNF358, SLC49A3, MAP2K3, PRDX2, FEZ1, CHODL,
ARVCF, LAMP5, FABP7, ATXN2L, SLC68A1, TM4SF5, CCDC33, POU5F1P3, RNF126P1, CST3, BAIAP3, NEK3, GPR135, ADGRB1, GJD2, NDOR1, SCRT1, PREP, FGF22, TEF, PITX3, DGAT1, CLPB, TMEM259, TJAP1,
HOXA3, INHA, ATF4, PLEKHH3, CYP11A1, LFNG, CHST8, GRK2, EXTL1, CGB3, CLDN18, EHBP1L1, CD320, SRY, NTRK1, ERVMER34-1, ANKRD2, PLOD3, LMF2, LRRC3, ATG3, GAL3ST1, FOXJ3, PRRC2A, GPR173,
BRD7P3, ALOX15B, ACTL7A, DNAJC4, SIGIRR, SLC6A8, ZC3H3, PRKAR1B, BAIAP2, LRP3, TGM3

Gene set: BRD-K73462370
